# CPC008 HCC515 6H-geldanamycin-10.0

Organism: Homo sapiens
Source: Enrichr library LINCS L1000 Chem Pert
Set type: genes differentially expressed after treatment with a drug or compound
Resource: https://clue.io/

Up-regulated or higher (137):
- ABHD2 (abhydrolase domain containing 2, acylglycerol lipase)
- ABHD4 (abhydrolase domain containing 4, N-acyl phospholipase B)
- ABL1 (ABL proto-oncogene 1, non-receptor tyrosine kinase)
- ACP1 (acid phosphatase 1)
- ACSF2 (acyl-CoA synthetase family member 2)
- ACTN2 (actinin alpha 2)
- ALDH9A1 (aldehyde dehydrogenase 9 family member A1)
- ALDOA (aldolase, fructose-bisphosphate A)
- AMIGO2 (adhesion molecule with Ig like domain 2)
- ANKRD36BP2 (ankyrin repeat domain 36B pseudogene 2)
- AP2S1 (adaptor related protein complex 2 subunit sigma 1)
- ASIC2 (acid sensing ion channel subunit 2)
- ASPN (asporin)
- ATP11B (ATPase phospholipid transporting 11B (putative))
- ATP2B2 (ATPase plasma membrane Ca2+ transporting 2)
- AURKA (aurora kinase A)
- BATF (basic leucine zipper ATF-like transcription factor)
- BCL6 (BCL6 transcription repressor)
- BID (BH3 interacting domain death agonist)
- BLNK (B cell linker)
- BLOC1S1 (biogenesis of lysosomal organelles complex 1 subunit 1)
- BMP1 (bone morphogenetic protein 1)
- BRD3OS (BRD3 opposite strand)
- BSPRY (B-box and SPRY domain containing)
- BUB1 (BUB1 mitotic checkpoint serine/threonine kinase)
- C1orf56 (chromosome 1 open reading frame 56)
- C21orf91 (chromosome 21 open reading frame 91)
- C5 (complement C5)
- CASP1 (caspase 1)
- CASP8 (caspase 8)
- CASQ2 (calsequestrin 2)
- CAT (catalase)
- CCL25 (C-C motif chemokine ligand 25)
- CCNC (cyclin C)
- CENPC (centromere protein C)
- CFAP410 (cilia and flagella associated protein 410)
- CFAP45 (cilia and flagella associated protein 45)
- CFHR4 (complement factor H related 4)
- CHAF1B (chromatin assembly factor 1 subunit B)
- CHML (CHM like Rab escort protein)
- CHST5 (carbohydrate sulfotransferase 5)
- CLEC1B (C-type lectin domain family 1 member B)
- CNGB3 (cyclic nucleotide gated channel subunit beta 3)
- CNTN1 (contactin 1)
- COPS7A (COP9 signalosome subunit 7A)
- CRISP2 (cysteine rich secretory protein 2)
- CRTAP (cartilage associated protein)
- CRYGB (crystallin gamma B)
- CRYGC (crystallin gamma C)
- CYP2A7 (cytochrome P450 family 2 subfamily A member 7)
- CZIB (CXXC motif containing zinc binding protein)
- DBNDD1 (dysbindin domain containing 1)
- DICER1 (dicer 1, ribonuclease III)
- DNAH9 (dynein axonemal heavy chain 9)
- DSG2 (desmoglein 2)
- DST (dystonin)
- DTNA (dystrobrevin alpha)
- DTYMK (deoxythymidylate kinase)
- DUOX2 (dual oxidase 2)
- EDA2R (ectodysplasin A2 receptor)
- EIF2B2 (eukaryotic translation initiation factor 2B subunit beta)
- EML3 (EMAP like 3)
- ENSA (endosulfine alpha)
- EPAS1 (endothelial PAS domain protein 1)
- EPN2 (epsin 2)
- EZH1 (enhancer of zeste 1 polycomb repressive complex 2 subunit)
- FAM131B (family with sequence similarity 131 member B)
- FAM168B (family with sequence similarity 168 member B)
- FBN1 (fibrillin 1)
- FGA (fibrinogen alpha chain)
- FNBP1 (formin binding protein 1)
- FRS3 (fibroblast growth factor receptor substrate 3)
- FSCN1 (fascin actin-bundling protein 1)
- GADD45A (growth arrest and DNA damage inducible alpha)
- GDI2 (GDP dissociation inhibitor 2)
- GID8 (GID complex subunit 8 homolog)
- GNG12 (G protein subunit gamma 12)
- GPR12 (G protein-coupled receptor 12)
- GYG1 (glycogenin 1)
- HAVCR1 (hepatitis A virus cellular receptor 1)
- HBEGF (heparin binding EGF like growth factor)
- HESX1 (HESX homeobox 1)
- HINT1 (histidine triad nucleotide binding protein 1)
- HNRNPH2 (heterogeneous nuclear ribonucleoprotein H2)
- HSD17B11 (hydroxysteroid 17-beta dehydrogenase 11)
- HSP90B1 (heat shock protein 90 beta family member 1)
- HSPH1 (heat shock protein family H (Hsp110) member 1)
- IFNA2 (interferon alpha 2)
- IGHM (immunoglobulin heavy constant mu)
- JUN (Jun proto-oncogene, AP-1 transcription factor subunit)
- KLHL26 (kelch like family member 26)
- KRT5 (keratin 5)
- LIMCH1 (LIM and calponin homology domains 1)
- MAPKAPK5-AS1 (MAPKAPK5 antisense RNA 1)
- MELK (maternal embryonic leucine zipper kinase)
- MNAT1 (MNAT1 component of CDK activating kinase)
- NAXD (NAD(P)HX dehydratase)
- NREP (neuronal regeneration related protein)
- OSER1 (oxidative stress responsive serine rich 1)
- PLAAT1 (phospholipase A and acyltransferase 1)
- PLS1 (plastin 1)
- PLXNA1 (plexin A1)
- PLXNB1 (plexin B1)
- POLE2 (DNA polymerase epsilon 2, accessory subunit)
- POLG2 (DNA polymerase gamma 2, accessory subunit)
- POP5 (POP5 ribonuclease P/MRP subunit)
- PRKAG2 (protein kinase AMP-activated non-catalytic subunit gamma 2)
- RFPL2 (ret finger protein like 2)
- RFX1 (regulatory factor X1)
- RGS5 (regulator of G protein signaling 5)
- RIMS2 (regulating synaptic membrane exocytosis 2)
- RITA1 (RBPJ interacting and tubulin associated 1)
- RNASEH2A (ribonuclease H2 subunit A)
- RNH1 (ribonuclease/angiogenin inhibitor 1)
- RPA2 (replication protein A2)
- RPL31 (ribosomal protein L31)
- SIKE1 (suppressor of IKBKE 1)
- SLC22A1 (solute carrier family 22 member 1)
- SLC30A10 (solute carrier family 30 member 10)
- SLC38A7 (solute carrier family 38 member 7)
- SLC3A2 (solute carrier family 3 member 2)
- SNAPC3 (small nuclear RNA activating complex polypeptide 3)
- SNX6 (sorting nexin 6)
- SOD2 (superoxide dismutase 2)
- SOX11 (SRY-box transcription factor 11)
- SPATA6 (spermatogenesis associated 6)
- SPPL2B (signal peptide peptidase like 2B)
- SQLE (squalene epoxidase)
- SSBP2 (single stranded DNA binding protein 2)
- SSTR3 (somatostatin receptor 3)
- STIMATE (STIM activating enhancer)
- TCF3 (transcription factor 3)
- THAP11 (THAP domain containing 11)
- YJU2 (YJU2 splicing factor homolog)
- ZNF586 (zinc finger protein 586)
- ZNF821 (zinc finger protein 821)
- ZNF83 (zinc finger protein 83)

Down-regulated or lower (73):
- ZZEF1 (zinc finger ZZ-type and EF-hand domain containing 1)
- ZNF783 (zinc finger protein 783)
- NR3C1 (nuclear receptor subfamily 3 group C member 1)
- DNAL4 (dynein axonemal light chain 4)
- ADM (adrenomedullin)
- CARMIL1 (capping protein regulator and myosin 1 linker 1)
- RAB3GAP2 (RAB3 GTPase activating non-catalytic protein subunit 2)
- IPO7 (importin 7)
- AIPL1 (AIP like 1 HSP90 co-chaperone)
- ZNHIT6 (zinc finger HIT-type containing 6)
- EMC7 (ER membrane protein complex subunit 7)
- PPWD1 (peptidylprolyl isomerase domain and WD repeat containing 1)
- ATP2B3 (ATPase plasma membrane Ca2+ transporting 3)
- CTDNEP1 (CTD nuclear envelope phosphatase 1)
- PTPRC (protein tyrosine phosphatase receptor type C)
- ZNHIT2 (zinc finger HIT-type containing 2)
- ATP5PD (ATP synthase peripheral stalk subunit d)
- ZYX (zyxin)
- KIF17 (kinesin family member 17)
- ATP2B1 (ATPase plasma membrane Ca2+ transporting 1)
- BET1 (Bet1 golgi vesicular membrane trafficking protein)
- AMDHD2 (amidohydrolase domain containing 2)
- RABEPK (Rab9 effector protein with kelch motifs)
- ASGR2 (asialoglycoprotein receptor 2)
- SPAG7 (sperm associated antigen 7)
- BLCAP (BLCAP apoptosis inducing factor)
- CTRL (chymotrypsin like)
- IKBKE (inhibitor of nuclear factor kappa B kinase subunit epsilon)
- ZSCAN16 (zinc finger and SCAN domain containing 16)
- H2BC8 (H2B clustered histone 8)
- FOXD2 (forkhead box D2)
- ULK2 (unc-51 like autophagy activating kinase 2)
- NSUN6 (NOP2/Sun RNA methyltransferase 6)
- ALX3 (ALX homeobox 3)
- AKTIP (AKT interacting protein)
- GNAT1 (G protein subunit alpha transducin 1)
- HAT1 (histone acetyltransferase 1)
- ADAMTS7 (ADAM metallopeptidase with thrombospondin type 1 motif 7)
- ACAD8 (acyl-CoA dehydrogenase family member 8)
- F11R (F11 receptor)
- ISL1 (ISL LIM homeobox 1)
- ARHGAP15 (Rho GTPase activating protein 15)
- LBP (lipopolysaccharide binding protein)
- ODR4 (odr-4 GPCR localization factor homolog)
- HUS1 (HUS1 checkpoint clamp component)
- SPAG1 (sperm associated antigen 1)
- ZNHIT3 (zinc finger HIT-type containing 3)
- ATAD2 (ATPase family AAA domain containing 2)
- KPNA3 (karyopherin subunit alpha 3)
- PIGF (phosphatidylinositol glycan anchor biosynthesis class F)
- CPA2 (carboxypeptidase A2)
- ALDH6A1 (aldehyde dehydrogenase 6 family member A1)
- P4HA2 (prolyl 4-hydroxylase subunit alpha 2)
- VCL (vinculin)
- HBB (hemoglobin subunit beta)
- ZNF79 (zinc finger protein 79)
- ATP6V0E1 (ATPase H+ transporting V0 subunit e1)
- BAHCC1 (BAH domain and coiled-coil containing 1)
- DOCK6 (dedicator of cytokinesis 6)
- XBP1 (X-box binding protein 1)
- CALU (calumenin)
- AP1M2 (adaptor related protein complex 1 subunit mu 2)
- ADCK2 (aarF domain containing kinase 2)
- ABCC6 (ATP binding cassette subfamily C member 6)
- BRD4 (bromodomain containing 4)
- ERAP1 (endoplasmic reticulum aminopeptidase 1)
- ADAM11 (ADAM metallopeptidase domain 11)
- AOX1 (aldehyde oxidase 1)
- NPR2 (natriuretic peptide receptor 2)
- CMAS (cytidine monophosphate N-acetylneuraminic acid synthetase)
- ZSCAN12 (zinc finger and SCAN domain containing 12)
- ADCY2 (adenylate cyclase 2)
- DMC1 (DNA meiotic recombinase 1)
